DICER1_KO_GDS4504_583_mouse_bone marrow granulocyte-macrophage progenitors
Mus musculus (genes given as human orthologs), Harmonizome dataset GEO Signatures of Differentially Expressed Genes for Gene Perturbations

Study: GDS4504
Link: http://www.ncbi.nlm.nih.gov/geo/query/acc.cgi?acc=GDS4504
Set type: gene perturbation
Association: gene-gene associations by differential expression of gene A following perturbation of gene B
Measurement: gene expression by microarray

Increased expression (230):
ACSM1, ADA, ADAMTS19, AHRR, AHSG, AKNAD1, AKT2, ANGPTL3, APBB2, ARF1, ARMC9, ASB14, ATF3, BCAR3, BCAT2, BCL11A, BEX4, BLVRB, BMP2, BTBD2, BUB1B, C9, CACNA1E, CAD, CAPG,
CATSPERZ, CCIN, CCL3L3, CCN2, CCNK, CCNO, CDH11, CEP250, CHP2, CLCA2, CNTN3, CNTN5, COL6A5, COLEC12, CPZ, CRACR2B, CST9L, CYP4A22, CYTL1, DCLK2, DIPK1B, DLX5, DNAJC2, DNMT3B, DOCK4,
DPEP3, DRC10, DRC11, DTX4, DUSP1, DUSP26, EDARADD, EDN3, EGR1, EIF2D, ELP2, EPHX4, ESAM, FAM217A, FAM229B, FANCL, FCER1A, FGF21, FGL1, FNTA, FOS, FOXJ1, FOXO4, FRMPD2, GAA,
GAPDHS, GDI2, GHDC, GJA5, GPD1, GPR6, GPR62, GSKIP, GSPT2, GTF3C3, GUSB, HAO1, HESX1, HEY2, HIP1, HK3, HOXB1, HTR3B, IL17B, IL4, IMPDH1, INF2, IQCF5, IRX1, IYD,
JUN, KCNG1, KIAA2013, KIF14, KIF2B, KLHL40, KRT18, KRT35, KRT39, LAMB3, LIPA, LRFN4, LSM11, LTF, LUZP2, LY6E, MAGEA11, MAGED1, MAL2, MAN1C1, MAOB, MEOX1, MEP1A, MIA2, MKRN3,
MORN2, MPO, MRPL17, MYC, MYF6, MZF1, NDUFAF1, NDUFAF4, NEB, NECAB1, NIPBL, NLGN3, NRG3, NUDT4, OBI1, OR52N4, OTUD7B, PA2G4, PACRG, PANX1, PAPOLG, PARG, PBLD, PCDHA12, PCDHB1,
PDK2, PDK4, PDZD9, PLA2G12A, PLA2G2E, PNOC, POU4F3, PPIL4, PPP1R12A, PPP2R2B, PPP2R5B, PRRC2C, PSMD14, PTOV1, RAC3, RBP1, RGN, RGS1, RIC3, RIC8A, RPH3AL, RPS6KC1, SCAMP1, SCGB1A1, SEMA3B,
SEPTIN4, SFXN4, SH3D19, SHPK, SHTN1, SIK3, SIN3A, SLC22A23, SLC35D3, SLC6A20, SMG1, SOX30, SPAG6, SPTLC2, SRPK2, ST6GAL2, STAT2, STMND1, STOX1, SULT2B1, SUPV3L1, TARBP2, TARS1, TBC1D16, TBCE,
TBX18, TBX2, TCEAL7, TCHHL1, TEKT5, TM6SF2, TMEM130, TMEM184A, TMEM51, TMEM9B, TMIGD1, TNF, TOR2A, TRIM10, TRIM11, TRIM60, TRPC6, TRPS1, TSNAXIP1, TTC12, UNKL, ZBTB46, ZKSCAN1, ZMYND15, ZMYND19,
ZNF274, ZNF394, ZNF428, ZNF575, ZSWIM6

Decreased expression (245):
COL9A2, HEXA, CADPS, MCM7, GJB2, RARRES2, PABPC5, NDUFA13, MAP3K21, LEF1, RECK, MLX, H3C8, PDGFRL, DGKI, ZRSR2, GDF10, TMEM59, GPR35, NRDE2, ATP8A1, HPRT1, GDF3, ROBO2, ZNF182,
TBC1D13, TBX1, EMX2, KCNH7, NTNG1, TINAGL1, DCLRE1B, ALX3, SUCLG2, GRIK3, FXYD3, TRIM31, DAZ2, NUPR1, SPZ1, SELP, JAZF1, ABCC8, PLEKHF1, NCAPG, INSC, SAXO4, SPRTN, SERPINA7, XRCC5,
HHAT, CDC20B, HTRA2, PPM1K, AFF4, MYH11, RIPPLY2, NRL, NXF3, KCTD3, HDAC10, SPMAP2, DDX3Y, TMED5, TSR1, CBX1, DNAJB12, ICE1, TMEM151B, LRRCC1, SMC5, RSPH6A, FSCN3, CTRB2, SLC25A18,
HMX3, RNF169, FOXA3, RFWD3, ACAD9, CDC45, SEPTIN14, RAG2, SSBP4, GABRQ, DIO1, OTOR, IFIH1, CEP83, IGF2BP3, RP1L1, SDR16C5, IL17RE, UPK2, ABHD3, GDPD3, SULT1E1, CFAP52, NAALADL1, ABHD15,
CCDC6, ARFGEF1, TIMP3, GALNT18, OTX2, TAF4B, ADGRF4, S1PR3, METTL16, PAIP1, CSTF2, CRYGS, ATP2A1, PCMTD1, NEUROD2, HPDL, SLA2, CERS3, SOX21, TAFA2, RSF1, MYL11, PPP2R2A, RGS19, PTH2R,
SELENOI, RAB31, VGLL1, MAGI1, AMY2A, RAD17, SLC30A7, STRAP, PKIA, PCDH8, LYG2, FAM124A, PCBP2, OOEP, GSTM1, ZFP82, SLITRK5, TMEM87A, SLC25A46, PROKR2, F3, ADAMDEC1, LRP11, HEXIM1, SLC4A1AP,
CAMKV, LOC101929469, LIPC, CRY2, ADH7, RPAP1, KCNV2, C1QA, SNX27, WFDC5, POR, CLDN7, HAS1, RAB1A, R3HDM2, ETV2, BHLHE40, TRPA1, SLC6A18, VAMP2, ST6GALNAC2, TXLNG, CDKN1A, OR10J5, PRND,
TEX38, CTSA, HEPH, MIDN, TMEM216, LTBP2, ZNF536, HIVEP2, CMSS1, LARP1, CHMP7, B3GALNT1, WSCD2, DEDD, WBP11, SMTNL2, AKR1D1, KIF1C, SLC7A11, GPHA2, CALML3, XAF1, SRD5A2, TBXA2R, MARVELD2,
TUB, SKIC8, TMPRSS13, MAN2C1, PNKD, ZSCAN25, IL11, RNF26, OLR1, P2RY6, BDH2, PGK2, VANGL1, MALSU1, BRPF1, ADGRG5, CALHM4, CLHC1, KRT16, ATF5, TM4SF20, CRYM, BMF, DYDC1, RNF10,
HTRA3, CLCN6, ZNF559-ZNF177, STARD13, PANK1, ELMOD1, SELENOV, CRYBG1, ENOX2, TBR1, LGMN, LRRC42, SEH1L, ALDH1A2, FBXO9, SEPTIN10, LAMA2, SLCO2A1, MAPRE3, ZDHHC23
